CPC007 A375 24H-mls-0390857.0001-10.0
Homo sapiens, Enrichr library LINCS L1000 Chem Pert

Set type: genes differentially expressed after treatment with a drug or compound
Resource: https://clue.io/

Up-regulated or higher (46):
TMEM109, CYLD, FZD9, DOCK2, ABCG1, MLEC, FUBP1, FTSJ1, C5, PRB1, AMT, ESR1, INVS, ACOX1, TGFB2, DECR2, CIB2, KAZN, AMZ2, RNF34, GJB3, DNAH17, GAPDH, HLF, ZNF83,
AFF1, SMC1A, PRPF18, NTRK2, LMX1B, STK10, DBH, ABI2, ARHGEF3, CEP97, ALG8, BAD, ATXN2L, CACNA1I, CAT, APOOL, PTK2B, ZNF512B, CRTAP, AKR1C3, MAPKBP1

Down-regulated or lower (19):
COL10A1, TAF6, RNH1, ATG3, CPNE6, APOA1, P3H2, CD80, CPOX, PTPRA, ZNF768, ARID1A, IGF1R, PRR5, ZNF451, PDE4DIP, ARID4B, ARMH3, KCNJ12
